# CPC006 VCAP 6H-ag14361-25.0

Organism: Homo sapiens
Source: Enrichr library LINCS L1000 Chem Pert
Set type: genes differentially expressed after treatment with a drug or compound
Resource: https://clue.io/

Up-regulated or higher (82):
- ABCA5 (ATP binding cassette subfamily A member 5)
- ABCF1 (ATP binding cassette subfamily F member 1)
- ADCK2 (aarF domain containing kinase 2)
- AGTR1 (angiotensin II receptor type 1)
- AGTR2 (angiotensin II receptor type 2)
- AHSG (alpha 2-HS glycoprotein)
- AKR1C3 (aldo-keto reductase family 1 member C3)
- ALDH3A2 (aldehyde dehydrogenase 3 family member A2)
- AMOT (angiomotin)
- AOX1 (aldehyde oxidase 1)
- ARSD (arylsulfatase D)
- ASPH (aspartate beta-hydroxylase)
- ATP2B1 (ATPase plasma membrane Ca2+ transporting 1)
- ATP5PF (ATP synthase peripheral stalk subunit F6)
- ATP5PO (ATP synthase peripheral stalk subunit OSCP)
- BNIP3L (BCL2 interacting protein 3 like)
- C2CD2L (C2CD2 like)
- C3orf18 (chromosome 3 open reading frame 18)
- CCN2 (cellular communication network factor 2)
- CCND3 (cyclin D3)
- CD4 (CD4 molecule)
- CEP41 (centrosomal protein 41)
- CIB2 (calcium and integrin binding family member 2)
- CLCN6 (Cl-/H+ antiporter 6)
- CLIP1 (CAP-Gly domain containing linker protein 1)
- CTAGE11P (CTAGE family member 11, pseudogene)
- DUSP22 (dual specificity phosphatase 22)
- ENSA (endosulfine alpha)
- EPHX2 (epoxide hydrolase 2)
- ETF1 (eukaryotic translation termination factor 1)
- FHL2 (four and a half LIM domains 2)
- FKBP4 (FKBP prolyl isomerase 4)
- FOXO1 (forkhead box O1)
- FRMD4A (FERM domain containing 4A)
- GJB1 (gap junction protein beta 1)
- HIF3A (hypoxia inducible factor 3 subunit alpha)
- HOXA10 (homeobox A10)
- HSPA13 (heat shock protein family A (Hsp70) member 13)
- HTR2C (5-hydroxytryptamine receptor 2C)
- IDUA (alpha-L-iduronidase)
- IGFBP1 (insulin like growth factor binding protein 1)
- IGFBP2 (insulin like growth factor binding protein 2)
- IL1R1 (interleukin 1 receptor type 1)
- IL27RA (interleukin 27 receptor subunit alpha)
- ITCH (itchy E3 ubiquitin protein ligase)
- KBTBD11 (kelch repeat and BTB domain containing 11)
- KCND3 (potassium voltage-gated channel subfamily D member 3)
- KCNK1 (potassium two pore domain channel subfamily K member 1)
- KIF14 (kinesin family member 14)
- LPGAT1 (lysophosphatidylglycerol acyltransferase 1)
- LY75 (lymphocyte antigen 75)
- MAPKBP1 (mitogen-activated protein kinase binding protein 1)
- MIS18A (MIS18 kinetochore protein A)
- NAXD (NAD(P)HX dehydratase)
- NEU2 (neuraminidase 2)
- NOX1 (NADPH oxidase 1)
- NPM1 (nucleophosmin 1)
- NRXN2 (neurexin 2)
- OSBPL3 (oxysterol binding protein like 3)
- PAX4 (paired box 4)
- PDIA6 (protein disulfide isomerase family A member 6)
- PGRMC1 (progesterone receptor membrane component 1)
- PPIB (peptidylprolyl isomerase B)
- PPP1R12B (protein phosphatase 1 regulatory subunit 12B)
- PRDM2 (PR/SET domain 2)
- PTMA (prothymosin alpha)
- RAD51C (RAD51 paralog C)
- RALBP1 (ralA binding protein 1)
- RASA1 (RAS p21 protein activator 1)
- RNF34 (ring finger protein 34)
- RRP1B (ribosomal RNA processing 1B)
- RTN3 (reticulon 3)
- SMNDC1 (survival motor neuron domain containing 1)
- TCP11L1 (t-complex 11 like 1)
- TDRD3 (tudor domain containing 3)
- TRMT13 (tRNA methyltransferase 13)
- UTP25 (UTP25 small subunit processome component)
- WDR26 (WD repeat domain 26)
- XBP1 (X-box binding protein 1)
- XPO7 (exportin 7)
- ZNF84 (zinc finger protein 84)
- ZP2 (zona pellucida glycoprotein 2)

Down-regulated or lower (147):
- CD63 (CD63 molecule)
- DDX3X (DEAD-box helicase 3 X-linked)
- APLNR (apelin receptor)
- KRT10 (keratin 10)
- PTPN13 (protein tyrosine phosphatase non-receptor type 13)
- FER (FER tyrosine kinase)
- THAP12 (THAP domain containing 12)
- ATP2C1 (ATPase secretory pathway Ca2+ transporting 1)
- AGK (acylglycerol kinase)
- CASKIN2 (CASK interacting protein 2)
- ADGRB3 (adhesion G protein-coupled receptor B3)
- CDH18 (cadherin 18)
- MBOAT7 (membrane bound acylglycerophosphatidylinositol O-acyltransferase MBOAT7)
- CLN3 (CLN3 lysosomal/endosomal transmembrane protein, battenin)
- YJU2 (YJU2 splicing factor homolog)
- CDH4 (cadherin 4)
- PRDX6 (peroxiredoxin 6)
- LINC00574 (long independently transcribed non-coding RNA 574)
- RALA (RAS like proto-oncogene A)
- CRYGC (crystallin gamma C)
- IL17RC (interleukin 17 receptor C)
- CPNE6 (copine 6)
- MYO10 (myosin X)
- CACYBP (calcyclin binding protein)
- ASGR2 (asialoglycoprotein receptor 2)
- CHRNG (cholinergic receptor nicotinic gamma subunit)
- GABRP (gamma-aminobutyric acid type A receptor subunit pi)
- ABCC3 (ATP binding cassette subfamily C member 3)
- FPR3 (formyl peptide receptor 3)
- ELAVL1 (ELAV like RNA binding protein 1)
- IL1B (interleukin 1 beta)
- RALB (RAS like proto-oncogene B)
- PNLIPRP2 (pancreatic lipase related protein 2 (gene/pseudogene))
- BCAT2 (branched chain amino acid transaminase 2)
- UFM1 (ubiquitin fold modifier 1)
- H2BC8 (H2B clustered histone 8)
- HOXA2 (homeobox A2)
- GPR161 (G protein-coupled receptor 161)
- ATP8B4 (ATPase phospholipid transporting 8B4 (putative))
- ADAMTS7 (ADAM metallopeptidase with thrombospondin type 1 motif 7)
- ITSN2 (intersectin 2)
- HES1 (hes family bHLH transcription factor 1)
- CNKSR1 (connector enhancer of kinase suppressor of Ras 1)
- ARHGDIA (Rho GDP dissociation inhibitor alpha)
- EGOT (eosinophil granule ontogeny transcript)
- TRAPPC6A (trafficking protein particle complex subunit 6A)
- MSX1 (msh homeobox 1)
- CPN2 (carboxypeptidase N subunit 2)
- DENND3 (DENN domain containing 3)
- DMAC2L (distal membrane arm assembly component 2 like)
- GJB3 (gap junction protein beta 3)
- CCL17 (C-C motif chemokine ligand 17)
- GHRHR (growth hormone releasing hormone receptor)
- FGF18 (fibroblast growth factor 18)
- IQGAP1 (IQ motif containing GTPase activating protein 1)
- TRIB3 (tribbles pseudokinase 3)
- GPR65 (G protein-coupled receptor 65)
- MYDGF (myeloid derived growth factor)
- JUN (Jun proto-oncogene, AP-1 transcription factor subunit)
- ANKRD12 (ankyrin repeat domain 12)
- BNC2 (basonuclin zinc finger protein 2)
- CROCC (ciliary rootlet coiled-coil, rootletin)
- GPC1 (glypican 1)
- USP1 (ubiquitin specific peptidase 1)
- IDE (insulin degrading enzyme)
- TMEM109 (transmembrane protein 109)
- BTG4 (BTG anti-proliferation factor 4)
- PPARG (peroxisome proliferator activated receptor gamma)
- LAD1 (ladinin 1)
- CDC16 (cell division cycle 16)
- XPNPEP3 (X-prolyl aminopeptidase 3)
- HEG1 (heart development protein with EGF like domains 1)
- RNASEH2A (ribonuclease H2 subunit A)
- DDX18 (DEAD-box helicase 18)
- LAGE3 (L antigen family member 3)
- FOXO4 (forkhead box O4)
- GRAMD1C (GRAM domain containing 1C)
- ACAA2 (acetyl-CoA acyltransferase 2)
- ATF7IP (activating transcription factor 7 interacting protein)
- GAA (alpha glucosidase)
- DYRK1B (dual specificity tyrosine phosphorylation regulated kinase 1B)
- ALDH4A1 (aldehyde dehydrogenase 4 family member A1)
- COX7A2 (cytochrome c oxidase subunit 7A2)
- FGF2 (fibroblast growth factor 2)
- HEMK1 (HemK methyltransferase 1, mitochondrial release factors N(5)-glutamine)
- COASY (Coenzyme A synthase)
- CUL4A (cullin 4A)
- CTSE (cathepsin E)
- ALPK3 (alpha kinase 3)
- AKT3 (AKT serine/threonine kinase 3)
- ABCG1 (ATP binding cassette subfamily G member 1)
- GRK4 (G protein-coupled receptor kinase 4)
- TERF2IP (TERF2 interacting protein)
- GCLC (glutamate-cysteine ligase catalytic subunit)
- FAM193A (family with sequence similarity 193 member A)
- TG (thyroglobulin)
- CCNK (cyclin K)
- BOP1 (BOP1 ribosomal biogenesis factor)
- CYBB (cytochrome b-245 beta chain)
- ATP6V1D (ATPase H+ transporting V1 subunit D)
- EP300 (EP300 lysine acetyltransferase)
- CDV3 (CDV3 homolog)
- ATXN3 (ataxin 3)
- NUP133 (nucleoporin 133)
- CDC20 (cell division cycle 20)
- APP (amyloid beta precursor protein)
- GABRG2 (gamma-aminobutyric acid type A receptor subunit gamma2)
- LYRM1 (LYR motif containing 1)
- B3GALT1 (beta-1,3-galactosyltransferase 1)
- ABR (ABR activator of RhoGEF and GTPase)
- CD8B (CD8 subunit beta)
- ZNF669 (zinc finger protein 669)
- ACSF2 (acyl-CoA synthetase family member 2)
- DENND1C (DENN domain containing 1C)
- ICAM3 (intercellular adhesion molecule 3)
- CREB1 (cAMP responsive element binding protein 1)
- FBXO5 (F-box protein 5)
- SNHG32 (small nucleolar RNA host gene 32)
- CIAO3 (cytosolic iron-sulfur assembly component 3)
- FBXW4P1 (F-box and WD repeat domain containing 4 pseudogene 1)
- CD81 (CD81 molecule)
- AAK1 (AP2 associated kinase 1)
- APBA1 (amyloid beta precursor protein binding family A member 1)
- AOX1 (aldehyde oxidase 1)
- SNHG20 (small nucleolar RNA host gene 20)
- UTP25 (UTP25 small subunit processome component)
- H3C8 (H3 clustered histone 8)
- CLEC16A (C-type lectin domain containing 16A)
- COPS8 (COP9 signalosome subunit 8)
- AMELX (amelogenin X-linked)
- GRM8 (glutamate metabotropic receptor 8)
- ZSCAN9 (zinc finger and SCAN domain containing 9)
- FAM13A (family with sequence similarity 13 member A)
- HAX1 (HCLS1 associated protein X-1)
- CSGALNACT2 (chondroitin sulfate N-acetylgalactosaminyltransferase 2)
- FERMT2 (FERM domain containing kindlin 2)
- APOC1 (apolipoprotein C1)
- BECN1 (beclin 1)
- FBXO21 (F-box protein 21)
- ETHE1 (ETHE1 persulfide dioxygenase)
- CLTC (clathrin heavy chain)
- ERGIC3 (ERGIC and golgi 3)
- ADD3 (adducin 3)
- ATP2A3 (ATPase sarcoplasmic/endoplasmic reticulum Ca2+ transporting 3)
- DCUN1D4 (defective in cullin neddylation 1 domain containing 4)
- APPBP2 (amyloid beta precursor protein binding protein 2)
- ATP6V1A (ATPase H+ transporting V1 subunit A)
